CRCGN012_HEPG2_24H:G04
Homo sapiens, Harmonizome dataset Carcinogenome Chemical Perturbation Carcinogenicity Signatures

rotenone 5.05 um perturbation at 24 h in HEPG2 (Carcinogenome)

Set type: small molecule perturbation
Association: gene-small molecule perturbation associations by differential expression of gene following small molecule perturbation
Measurement: gene expression by L1000 assay

Increased expression (335):
KIFBP, TIMP2, BZW2, TXNRD1, INPP1, CDPF1, CLPX, ANO1, FOSL1, SQOR, MVP, NR1H2, IER3, EGR1, TESK1, STX1A, NPC1, ZFP36, SQSTM1, ISOC1, IGFBP3, MTHFD2, PHKA1, PPARG, MYC,
ARHGEF2, PNKP, UBQLN2, KLHL21, SMAD3, DNAJB2, IL4R, MICALL1, POLD4, NANOS3, SLC35F2, TRIB1, LCN2, ACOT9, NPDC1, C2CD2, NOTCH1, RFNG, MBNL1, SLC35A3, SOX4, SHB, FHL2, RAB11FIP2, TOMM34,
ADRB2, MBNL2, ADGRG1, SARS1, GTF2E2, RALB, CASC3, STK10, CSNK1E, CAB39, GFOD1, TICAM1, CCL2, TP53BP2, DUSP6, SUN2, CNPY3, SH3GLB1, CHIC2, MAFF, HERC6, GTPBP2, PSMD2, ALAS1, BIRC2,
ZYX, PRKCD, YIPF3, DRAP1, EIF4EBP1, DDIT4, PDGFA, AARS1, DNM1L, JOSD1, CLTB, EPN2, PRKCH, IGF2BP2, EPHA2, OSGIN2, SOCS2, SMURF2, CERS6, CAMTA2, SERPINE1, PPARD, PCDHB11, MBTD1, BACE2,
TES, RHBDF1, MYH9, FCHO1, RHOC, CDC42EP1, SYNGAP1, CAMK2N1, GFPT1, TMEM184B, NMU, RTCA, MACF1, NUP58, GRB10, TENT4A, CYCS, ETS1, CSGALNACT2, H2BC21, GADD45A, FEZF2, DUSP8, TGFB1I1, RAP1GAP2,
CTSL, TERF2IP, ZBTB10, CCNH, ZNF586, IMP4, BLVRA, SPINT1, WDR13, ADSS2, PIK3CA, TNIP1, ITGA5, HTRA1, CDK7, MAP7D1, PTPN12, YARS1, KDM6B, PPP1R15A, ATF3, PTPRF, SPSB1, PRKCQ, PLEKHA1,
PYGB, NDEL1, PTX3, JUN, ATG2B, HSD3B2, UPP1, PRAF2, PPM1A, VPS37B, PLK3, STAT5B, ATP6V1E1, ATOSB, GARS1, ITCH, GSDMB, CCNA1, MAP3K2, VPS4A, MSN, TRIM13, KALRN, LOC128125814, GPC1,
TM6SF1, FLNB, FAABTP, RNF125, CCDC92, KLHL4, ZNF362, DUSP3, MARF1, PCK2, PLA2G4A, HPCAL1, MGAT4B, F2RL1, TMC7, LRP10, FGF12, BMPR2, CYTH2, ICAM5, EXOC1, REL, FABP2, ST18, AFF4,
RAP1GAP, RPS6KA2, RB1CC1, SMTN, SERPINB8, CCSER2, SCAI, GDI1, GLRX, TLK2, MICAL2, VCL, EPHA3, FOXJ3, MAGIX, RASAL2, PPP1R13L, S1PR1, ZFAND5, CTNND1, CFLAR, ACTN4, STN1, ZFAND1, MT1G,
LARP6, APOBR, CD9, ATF4, EPS8, LRRC8B, NR2C2, HTR2A, H2BC17, CEBPG, KIAA0408, MORC2, HSPG2, CSK, PTPN14, PPP2R3C, PLGLB2, ASNS, CTNNAL1, PLAUR, EVL, FAM193A, CCNT1, PPRC1, CEACAM1,
ABL1, MEF2D, DYNC1H1, PTK2, TNFRSF12A, VPS26A, AXL, BCL2L13, ZNF571, GABRA3, VNN1, PPP1R13B, TLR3, KLF7, ADPRM, LSR, PHLDA2, PKN1, JMJD1C, CCDC144A, LCOR, YY1AP1, WDR7, CDK17, TAF13,
CAMSAP2, ZBTB35, CYSLTR1, HSD17B6, KDM5A, CNTNAP3B, CDH9, CHN1, DGKE, LIF, TNFSF15, TBC1D15, ZXDB, PI4KA, GPR39, MMRN2, FUT1, DOHH, DUSP5, NFKB1, SLC38A2, STBD1, EXOC6B, NARS1, CDC42BPB,
KLHL24, RSF1, PARP8, ITFG1, IFRD1, PAFAH2, MARCHF5, CARS1, NT5E, ST3GAL1, PPP2R5E, RAPGEF4, TMEM140, MTERF3, BSN, ZMYM5, SSX1, SH3BGRL3, MGLL, EMP1, MTHFD2L, GSPT1, CAVIN2, PEDS1, TRIM23,
RBM34, RAI14, DGKB, GREM1, KLRC4, TAPT1, MGRN1, ARNT2, TAF1D, H2BC6

Decreased expression (319):
B4GAT1, BLCAP, LSM6, TCTN1, CCNB2, NT5DC2, CEBPA, MELK, POLE2, FDFT1, LDHD, ALDOC, ARFIP2, PLEKHJ1, PGAM4, STMN1, ITGAE, CDK1, THAP11, SOAT2, VAT1, PSRC1, PGM1, HMGCR, ICAM3,
ABCB6, INTS3, GTF2A2, CDC20, LBR, HMGCS1, DERA, PAFAH1B3, MYBL2, PROS1, CCDC86, BIRC5, MYCBP, SLC2A6, CCNA2, ADI1, TOP2A, TMEM97, PSMG1, RPIA, NLRP2B, SUV39H1, RNASE7, EPB41L2, PLK1,
TMEM109, HMOX1, UBE2C, ECH1, YTHDF1, FGFR4, NFKBIA, NUP85, ASF1B, CHMP6, HACD3, NUP62, NUCB2, G3BP1, PEG10, DECR1, EGF, PXMP2, HSD17B10, PARP1, IARS2, CBR1, CERK, STUB1, DLGAP5,
DAG1, TRMT5, MLEC, TSEN2, HMGA2, SLC37A4, PCCB, TFDP1, PCNA, SS18L2, RUVBL1, UBE3C, MSH2, PEPD, NISCH, GINS2, POLR1A, PGRMC1, ZNF274, USP6NL, CD320, MRPL11, TARBP2, IDI1, AURKB,
PKIG, TMCO1, COA3, AKR7A2, TMEM106C, FEN1, NENF, ZDHHC6, ATP6V0B, GPC3, ANKRD10, PSME1, C2CD5, CCNE1, PYGL, CDK4, COG4, ITGB1BP1, CASP7, TATDN2, MSH6, PAGR1, PDIA5, TXLNA, TBC1D10C,
ZW10, TK1, DHX29, LAGE3, BNIP3, PRUNE1, PPIC, HSPB1, SNRNP25, PCBD1, GLOD4, RPA3, RFC2, ZWINT, POLR2G, PRCP, RFC5, SPDEF, KDELR2, EMC9, GSTM2, P4HA2, BNIP3L, HSPA1A, CTSG,
MRPL12, MDH1, TEFM, MSMO1, STIMATE, TMEM50A, DDB2, ANAPC15, HAT1, PAXIP1, AKAP8, TTC38, TMED10, ZSCAN5A, TRAPPC3, PSME2, DEXI, FAM174B, LRIG1, CPVL, POP5, TEDC2, CDKN3, UNC119B, P2RY14,
SNF8, RBM15B, GLRX5, KIF15, ANP32A, TOR3A, MS4A6A, AURKC, BMP4, PIP4K2B, ALG6, NASP, TRAPPC4, LRRC61, RMI1, GEMIN6, PCYT2, MCM10, ZNF443, UXT, MTARC1, GAMT, PRR7, TMEM161A, SIVA1,
UNC119, ASCC3, GTPBP3, CETN2, TSNAXIP1, HMGN3, UQCR10, TIMM8A, WRAP53, MGST2, CENPA, PDSS1, KIFC1, PPIH, ATP5IF1, AURKA, ICMT, UBE2G2, TMX1, RHBG, PIK3R4, XYLT2, GALK1, CISD1, HSD17B8,
GINS1, SPA17, CCL17, WFS1, RPS5, SLC5A5, ANXA7, GSTM5, ABHD14A, FIRRM, CDC25A, SH3D19, EZH2, MYL6B, MAP4K1, CDC6, CHMP4B, ARID3A, SNX11, PIGF, SMCO4, OCEL1, LYZ, SKIC8, YKT6,
DHCR24, TIPIN, CCL13, PLSCR1, RPUSD2, CYREN, PDIA6, CHCHD7, TFB1M, SASH3, INTS9, REEP2, MAD2L1, CENPX, MIS18A, IFT52, HDAC1, ALDH7A1, IL17RB, IDH1, RIOX1, KIF11, SLC22A14, EAPP, UCP2,
CCNO, DFFB, DENND10, ARHGAP19, NDUFS3, NCAPG2, MNS1, TMPO, CETN3, DNAAF2, FKBP3, LYRM1, SNRPD3, F13A1, POLA2, SPPL2A, COQ3, GLB1, ATP5MC1, CSTF3, ITGB3BP, CHRNB2, TIMM22, TRIM32, FBXO5,
NUDT1, SLC2A9, XKR8, TMPRSS6, E2F6, HOXC8, NUP37, HSPB2, MXRA8, ZNF83, WDR73, AVPR1B, MYL11, HSD17B7, COA4, MXD3, POLR2I, GYG2, FASTKD3
